CPC006 NOMO1 6H-menadione-10.0
Homo sapiens, Enrichr library LINCS L1000 Chem Pert

Set type: genes differentially expressed after treatment with a drug or compound
Resource: https://clue.io/

Up-regulated or higher (114):
- HSP90B1 (heat shock protein 90 beta family member 1)
- CASP6 (caspase 6)
- EXOG (exo/endonuclease G)
- CLEC16A (C-type lectin domain containing 16A)
- FOXM1 (forkhead box M1)
- PTK2B (protein tyrosine kinase 2 beta)
- IL17RC (interleukin 17 receptor C)
- CACNA1B (calcium voltage-gated channel subunit alpha1 B)
- TAF4 (TATA-box binding protein associated factor 4)
- ULK2 (unc-51 like autophagy activating kinase 2)
- HSPH1 (heat shock protein family H (Hsp110) member 1)
- HSPG2 (heparan sulfate proteoglycan 2)
- PSAP (prosaposin)
- CYLD (CYLD lysine 63 deubiquitinase)
- HNRNPH3 (heterogeneous nuclear ribonucleoprotein H3)
- AOX1 (aldehyde oxidase 1)
- DDX28 (DEAD-box helicase 28)
- PKP3 (plakophilin 3)
- CEP72 (centrosomal protein 72)
- FAM149B1 (family with sequence similarity 149 member B1)
- MPP3 (MAGUK p55 scaffold protein 3)
- PIGF (phosphatidylinositol glycan anchor biosynthesis class F)
- BEX4 (brain expressed X-linked 4)
- AGO2 (argonaute RISC catalytic component 2)
- IFT81 (intraflagellar transport 81)
- ACTL8 (actin like 8)
- C11orf71 (chromosome 11 open reading frame 71)
- ITGB5 (integrin subunit beta 5)
- KCND3 (potassium voltage-gated channel subfamily D member 3)
- ATF5 (activating transcription factor 5)
- HTR5A (5-hydroxytryptamine receptor 5A)
- ITCH (itchy E3 ubiquitin protein ligase)
- PHGDH (phosphoglycerate dehydrogenase)
- ENTREP3 (endosomal transmembrane epsin interactor 3)
- NRXN2 (neurexin 2)
- AKTIP (AKT interacting protein)
- ERG (ETS transcription factor ERG)
- KNL1 (kinetochore scaffold 1)
- PPIA (peptidylprolyl isomerase A)
- DICER1 (dicer 1, ribonuclease III)
- CTNNAL1 (catenin alpha like 1)
- NREP (neuronal regeneration related protein)
- UBQLN2 (ubiquilin 2)
- TMEM267 (transmembrane protein 267)
- AKIRIN2-AS1
- CFH (complement factor H)
- SLC19A4P (solute carrier family 19 member 4, pseudogene)
- HDLBP (high density lipoprotein binding protein)
- GRIK1 (glutamate ionotropic receptor kainate type subunit 1)
- ID3 (inhibitor of DNA binding 3)
- JPT2 (Jupiter microtubule associated homolog 2)
- ID4 (inhibitor of DNA binding 4)
- HAX1 (HCLS1 associated protein X-1)
- ADAM11 (ADAM metallopeptidase domain 11)
- ZNF586 (zinc finger protein 586)
- EBLN2 (endogenous Bornavirus like nucleoprotein 2)
- CARMIL1 (capping protein regulator and myosin 1 linker 1)
- ATP6V1F (ATPase H+ transporting V1 subunit F)
- NPHP4 (nephrocystin 4)
- IDH1 (isocitrate dehydrogenase (NADP(+)) 1)
- INHBE (inhibin subunit beta E)
- EPS15 (epidermal growth factor receptor pathway substrate 15)
- BSPRY (B-box and SPRY domain containing)
- ALG12 (ALG12 alpha-1,6-mannosyltransferase)
- PPFIBP2 (PPFIB scaffold protein 2)
- GULP1 (GULP PTB domain containing engulfment adaptor 1)
- COPZ2 (coat protein complex I subunit zeta 2)
- PRCP (prolylcarboxypeptidase)
- ETF1 (eukaryotic translation termination factor 1)
- PRPF18 (pre-mRNA processing factor 18)
- TM4SF1 (transmembrane 4 L six family member 1)
- SMC1A (structural maintenance of chromosomes 1A)
- HNF4G (hepatocyte nuclear factor 4 gamma)
- AURKA (aurora kinase A)
- APEH (acylaminoacyl-peptide hydrolase)
- GTF2H2B (general transcription factor IIH subunit 2B (pseudogene))
- SUB1 (SUB1 regulator of transcription)
- ETV2 (ETS variant transcription factor 2)
- PSME4 (proteasome activator subunit 4)
- SYNRG (synergin gamma)
- DPM2 (dolichyl-phosphate mannosyltransferase subunit 2, regulatory)
- GYS1 (glycogen synthase 1)
- CLDN7 (claudin 7)
- NOS3 (nitric oxide synthase 3)
- AQP1 (aquaporin 1 (Colton blood group))
- TBX10 (T-box transcription factor 10)
- ITPR1 (inositol 1,4,5-trisphosphate receptor type 1)
- RAB14 (RAB14, member RAS oncogene family)
- ABCA1 (ATP binding cassette subfamily A member 1)
- CD44 (CD44 molecule (IN blood group))
- CALM3 (calmodulin 3)
- MELK (maternal embryonic leucine zipper kinase)
- CDC45 (cell division cycle 45)
- ABHD6 (abhydrolase domain containing 6, acylglycerol lipase)
- CCDC59 (coiled-coil domain containing 59)
- CYP2R1 (cytochrome P450 family 2 subfamily R member 1)
- CEP85 (centrosomal protein 85)
- ADCYAP1 (adenylate cyclase activating polypeptide 1)
- ACSBG1 (acyl-CoA synthetase bubblegum family member 1)
- IER3IP1 (immediate early response 3 interacting protein 1)
- RRN3 (RNA polymerase I transcription factor RRN3)
- AKR1A1 (aldo-keto reductase family 1 member A1)
- ATP8B2 (ATPase phospholipid transporting 8B2)
- IGHM (immunoglobulin heavy constant mu)
- KIF18B (kinesin family member 18B)
- HBB (hemoglobin subunit beta)
- NPTN (neuroplastin)
- IL27RA (interleukin 27 receptor subunit alpha)
- PMM2 (phosphomannomutase 2)
- FOXC2 (forkhead box C2)
- NOSIP (nitric oxide synthase interacting protein)
- ATF1 (activating transcription factor 1)
- UBE2C (ubiquitin conjugating enzyme E2 C)
- AKAP13 (A-kinase anchoring protein 13)

Down-regulated or lower (52):
- ZSCAN18 (zinc finger and SCAN domain containing 18)
- GABRR2 (gamma-aminobutyric acid type A receptor subunit rho2)
- FRS2 (fibroblast growth factor receptor substrate 2)
- MEST (mesoderm specific transcript)
- CCDC81 (coiled-coil domain containing 81)
- CLOCK (clock circadian regulator)
- DAXX (death domain associated protein)
- IKBKB (inhibitor of nuclear factor kappa B kinase subunit beta)
- CHD3 (chromodomain helicase DNA binding protein 3)
- ZSCAN2 (zinc finger and SCAN domain containing 2)
- NOP14-AS1 (NOP14 antisense RNA 1)
- DDX17 (DEAD-box helicase 17)
- ETAA1 (ETAA1 activator of ATR kinase)
- BCAT1 (branched chain amino acid transaminase 1)
- CPE (carboxypeptidase E)
- CCNC (cyclin C)
- GATA3 (GATA binding protein 3)
- CDC25A (cell division cycle 25A)
- ZNHIT6 (zinc finger HIT-type containing 6)
- JMJD6 (jumonji domain containing 6, arginine demethylase and lysine hydroxylase)
- ZSCAN5A (zinc finger and SCAN domain containing 5A)
- ZNHIT3 (zinc finger HIT-type containing 3)
- CHRNG (cholinergic receptor nicotinic gamma subunit)
- BBS4 (Bardet-Biedl syndrome 4)
- C2CD2 (C2 calcium dependent domain containing 2)
- DKC1 (dyskerin pseudouridine synthase 1)
- AP3S2 (adaptor related protein complex 3 subunit sigma 2)
- ZNF79 (zinc finger protein 79)
- AXIN1 (axin 1)
- GNPDA1 (glucosamine-6-phosphate deaminase 1)
- IGSF3 (immunoglobulin superfamily member 3)
- FAM50A (family with sequence similarity 50 member A)
- ABHD5 (abhydrolase domain containing 5, lysophosphatidic acid acyltransferase)
- DHRS2 (dehydrogenase/reductase 2)
- CPEB1 (cytoplasmic polyadenylation element binding protein 1)
- DPYD (dihydropyrimidine dehydrogenase)
- BDH1 (3-hydroxybutyrate dehydrogenase 1)
- B4GALT1 (beta-1,4-galactosyltransferase 1)
- FBN1 (fibrillin 1)
- LAMA3 (laminin subunit alpha 3)
- MAPK13 (mitogen-activated protein kinase 13)
- DNAJC16 (DnaJ heat shock protein family (Hsp40) member C16)
- CYP1A1 (cytochrome P450 family 1 subfamily A member 1)
- ERBB2 (erb-b2 receptor tyrosine kinase 2)
- H2BC5 (H2B clustered histone 5)
- ZWILCH (zwilch kinetochore protein)
- DFFB (DNA fragmentation factor subunit beta)
- ERCC5 (ERCC excision repair 5, endonuclease)
- CDC14B (cell division cycle 14B)
- FRMD4B (FERM domain containing 4B)
- GDPD5 (glycerophosphodiester phosphodiesterase domain containing 5)
- IKBKE (inhibitor of nuclear factor kappa B kinase subunit epsilon)
